Organism: Homo sapiens
Source: Enrichr library LINCS L1000 Chem Pert Consensus Sigs
Set type: genes differentially expressed after treatment with a drug or compound
Resource: https://maayanlab.cloud/sigcom-lincs/#/Download

Up-regulated or higher (244):
CTSC, BTG2, GZMB, CDH2, GPX1, NSDHL, IGF1, ADH1B, SNX7, TOPBP1, MSMB, BIN1, SCGB1D2, CLU, ENC1, CKS2, JMJD6, HILPDA, SMURF2, FOLR1, IKZF1, PTPRN2, PTPRO, CDKN1B, IL13RA2,
ALOX5AP, ADH5, PYROXD1, PAGE4, TFPI2, CAP2, LAMB1, SFTPA2, HAVCR1, CLSTN2, ING3, BEX1, ALAS2, AQP1, EFNB2, CRYBG1, CD52, AK1, FHL1, TCF4, ALOX15B, NKG7, FMO2, DNALI1, CA12,
IRAK1, SLC24A3, WWTR1, CA3, TENT5C, KRAS, MECOM, ID1, CETN2, SLN, KRT19, BASP1, NR2F6, LDAH, NOVA1, RASGRP1, LOXL1, EML3, MEIS2, NR2F1, TGFBR2, GATA6, NETO2, SRGN, GATA3,
MSMO1, BPI, AMACR, ZNF586, SYNE1, IDH1, TSPAN13, TARP, CKM, YME1L1, CHMP4A, ACSM3, IFI16, SYT1, ATP8B1, TPSAB1, MYBPC1, ABCB1, KIF5B, TYROBP, MAOB, C7, TPM2, PTRH2, EGFL6,
CCL5, ASCL1, FLRT3, DIPK1A, NR1D2, FBLN5, APOA1, PCLO, ADIRF, TRH, SEC14L2, TMEM47, WFDC2, GLIPR1, NRIP3, GALNT1, ARHGEF6, LAMP5, CHRDL1, IL7R, ADIPOQ, BLNK, COQ8A, C6, UBQLN2,
IL33, XK, SCGB2A2, ITGAE, HSPA14, RNF128, UBL5, AK4, DYNC1LI2, NMRK1, IL6ST, PTX3, PARP2, RBM34, POLE3, ADGRL2, PLTP, AKR1C2, CACNA2D2, COG2, PLIN1, PGM3, TRIM38, HSPA13, MT1E,
ELK3, SOX17, PAK1IP1, SPON1, HMG20B, TICAM1, SUSD4, CCND2, PPP2R2B, CEBPA, ZNF274, STK10, SORBS1, BPHL, C3AR1, TLE4, THBS4, SLC6A8, LDOC1, DLK1, AKR1C1, SFRP1, ZBTB38, NME4, FAM162A,
CD53, FABP4, DACH1, HP, SRPX, DKK3, SH3BGRL, ZNF22, EPB42, PTN, P2RX5, SSR4, NEFH, CYBA, DPYSL3, SPOCK2, HBD, HMGCS2, RGS4, VWF, MT1F, ACBD3, AHSP, DES, TIMP4,
PLP2, MRPS16, FERMT1, CYP4B1, FABP5, TOMM34, TPSB2, SLCO2B1, ISOC1, RBP4, LPL, RPP38, IDI1, OXTR, KLF2, PCYOX1, LTF, GTPBP8, TATDN2, TIPRL, PDGFC, WASHC4, BCAP31, AMMECR1, GNG11,
APOC1, TFPI, SLC2A5, CNOT4, LRRC17, COPS7A, TNNT1, PLOD2, PPP1R14B, NEBL, SLC16A4, COL4A6, COL4A5, ESR1, CDC42, SAMSN1, SLCO4C1, ZNF136, MAP7

Down-regulated or lower (242):
ABLIM1 ACAD8 ACTA2 ADGRG2 ADM AKR7A2 AKR7A3 ALDH1A1 ALDH1A3 ALDOB ANXA5 ARFGAP3 ARHGAP5 ARPP19 ASAP1 ASAP2 ASPN ASS1 ATG3 ATP1A1 ATP6V0A4 ATP6V1A BEX4 BIRC3 C1R
CALML5 CAMK2N1 CAPNS1 CCL20 CCN3 CCNG2 CCNL1 CD55 CD99 CDA CDC42BPB CDH1 CDK5R1 CDKN1C CERS2 CFH CHN1 CHN2 CHST11 CITED2 CLDN7 CLEC11A CLIC3 CLTB COL11A1
COL15A1 COL18A1 COL1A1 COL3A1 COL6A1 COTL1 CPD CPT1A CRIP1 CRISPLD2 CST1 CST6 CTNND1 CTSH CTSK CXCL1 CXCL8 CXCL9 CYBRD1 CYP26B1 DFFA DFFB DKK1 DMXL2 DOCK9
DSP DUSP10 EDN3 EFHD1 EIF4A2 ELOVL5 EMP1 ENOPH1 EPB41L4B EPHA3 ERBB2 FADS1 FADS3 FBLN2 FGL2 FZD6 GALNT3 GATM GCH1 GCNT3 GDE1 GJA1 GLS GNA11 GPATCH8
GPRC5A GRAMD2B GREM1 HDAC9 HHEX HOXB2 HOXC6 IDH2 IFI6 IGFBP5 IL1RAP IL32 IMPA2 INHBB IRS2 ISG15 JUP KAZN KLHDC2 KLHDC3 KLK1 KRT7 KRT81 LBH LCN2
LGALS4 LIMCH1 LITAF LMO2 LPP LRP4 LRRC15 LUM MAB21L2 MAFB MAGEA3 MAGEA6 MARCKSL1 MFAP5 MMP7 MTUS1 MXRA5 MYO1D NDUFB4 NFKB2 NID1 NNT NPTX2 NUPR1 NUSAP1
NXN OAS3 OLFML2A OLFML2B OSBPL3 PACSIN2 PBX3 PCMTD2 PDE1A PDE8A PEG10 PFN2 PI3 PICALM PKP4 PLAAT3 PLAAT4 PLK1 PLK2 PLS3 PLXNB2 POLR1D POLR2I POSTN PPA1
PPL PTBP3 PTGS2 PTTG1IP QPCT RALBP1 RCAN2 RCBTB1 RCOR1 RUFY3 RXRA S100A7 S100A8 S100A9 S100P SAMD4A SAP30 SASH1 SAV1 SEC14L1 SERPINB5 SERPINB9 SGCB SGK1 SGPP1
SH3BP4 SH3YL1 SHTN1 SIX2 SLC23A2 SLC25A6 SLC31A2 SLC4A4 SMC1A SNAI2 SOAT1 SOCS1 SORD SOX11 SPAG9 SPINT1 SPINT2 SPON2 SPRR1B SQLE SS18L1 ST18 STK38L TBCB TBL1XR1
TFRC TGFA TGFBI THBS2 TIMP2 TM4SF4 TMEM123 TNFAIP2 TNFSF10 TOB1 TSPAN8 UBL3 WWC3 ZDHHC6 ZIC1 ZMAT3 ZMYM2

Gene set: Thiamine
